# CHKA

Organism: Homo sapiens
Source: Harmonizome dataset CM4AI KOLF21J CRISPRi Gene Perturbation Atlas
Set type: gene perturbation
Association: gene-gene perturbation associations by differential expression of gene A following perturbation of gene B
Measurement: gene expression by RNA-seq

choline kinase alpha. The major pathway for the biosynthesis of phosphatidylcholine occurs via the CDP-choline pathway. The protein encoded by this gene is the initial enzyme in the sequence and may play a regulatory role. The encoded protein also catalyzes the phosphorylation of ethanolamine. Two transcript variants encoding different isoforms have been found for this gene. [provided by RefSeq, Jul 2008] (NCBI Entrez Gene Database, 1119)

Increased expression (211):
OVOL1, NLRP6, RRAD, LGI1, PRDM7, PGM5, ANXA8, OXT, FAM167A, PXDC1, TBX20, MYOC, TM4SF20, SULT6B1, MYO16, APOH, BTBD19, CLIC5, DHRS9, BTG4, STAB2, VMO1, GDNF, DSG3, ASB10,
TREM1, SLC25A41, GALNT5, CEMP1, SLC5A9, TMEM100, ZEB2, LRRD1, MYOM3, MRC1, SLC39A12, TAS2R13, VSX1, ATOH1, MMP20, TDRD9, NAA11, FOXJ1, CPB2, CD68, TMEM89, C1orf141, POSTN, UBE2U, CA6,
GALR2, SELPLG, FAM90A12, FYB1, SQOR, H2BC1, ZAR1, SCEL, TRIM31, CYLC1, ASB9, KASH5, CPLANE2, VXN, EPCIP, FAM240A, LRRC8C-DT, PRRT1B, H3C13, SMIM35, HOATZ, UBE2L5, ASB4, DOK2, GATA1,
SIM2, THPO, CYP2F1, BIK, FOXD1, FRMD7, CFAP45, USH1G, SCRT1, NHLRC1, NHLRC4, SOAT2, TAS1R1, IL1R1, ALG10B, SAA4, PIWIL3, KCNT1, TBX5, RNF17, KLK15, KLHL6, CST5, OR56A4, EBF2,
ERH, ERVV-2, RASA4, GP1BB, MORC1, SERPINA6, NGB, PHOSPHO1, PCDHGA3, OR3A3, SMYD1, SPATA31E1, OR4D2, CTAGE9, SVOP, LRRK2, P2RX3, SPEF1, TPPP3, PLA2G12B, PCDHGA2, MAB21L1, SIGLEC15, ALDH3B1, B4GALNT2,
APOC4, PENK, F13B, NOX1, RORC, PIPOX, SMPD3, SMPD1, GPRC5D, TEX29, RAB7B, CHRDL2, ASCL3, IRX4, R3HDML, GALP, GJC2, RBP4, HOXB2, LRRC24, KLLN, ADRA1B, TMPRSS13, NNMT, PRAP1,
OTP, GH1, CYP2C19, VWC2, TRPM1, CPN2, ANKRD2, UNC5B, BTLA, TCP10L, KRCC1, PDE3B, IDI2, RNF31, TBL1XR1, ELOVL7, IFT81, PEF1, DHFR2, UST, OXCT1, FAM184B, NECAP1, NIPSNAP3A, QARS1,
TYW2, CACNA1G, HMCN1, MAFA, PRMT2, COQ8B, C15orf61, ERCC5, ANKMY1, PDE6D, FAM110C, ZNF740, SPTBN1, MAPRE2, GRSF1, ARFIP2, ALDH6A1, ERLIN1, CIBAR1, ZFP90, SEPSECS, UMAD1, PRKCB, FURIN, SVIP,
NLE1, TIGD5, GRIK4, ELOA, CARNMT1, SYNGR2, VPS72, RBM17, RHOBTB2, ZNF608, ZNF713

Decreased expression (123):
GOLGA6L10, CAPN13, TIPE1, SLC17A6, LMNTD2, APOBEC3H, ALX1, AP5S1, CMKLR2, CD101, EXD1, ADAMTSL3, CHKA, BEAN1, SCYL2, HEPH, LMCD1, FOSB, HAL, ZMYND12, TCEANC, IL31RA, IRF8, REEP1, FOXP3,
LCN10, TRPV6, BMP8B, TRAM1L1, RASSF10, NELL1, SPDYE6, INHBE, PON1, RABGGTA, RAD51AP2, LEKR1, CACNG2, CYS1, KCNN4, GRIN3A, SAXO4, INSYN1, ACSL5, CFAP141, KLF2, TNFRSF11B, BDKRB2, MSMP, NAT2,
PCP4L1, CXCR6, MAMDC4, GPRC6A, SPEGNB, FASTKD3, CTU1, SYCP2L, MTM1, LIPH, ALDH18A1, PTK7, CHST15, GP6, MAP1A, RUNX2, OTUB2, TMEM121B, ICA1, PLCL2, SCFD1, CPXM2, SNAPC4, PRPH2, CPXM1,
ZNF404, FGFRL1, LONP2, NEURL1, TAF9, TP53RK, ZNF280B, KCTD7, STARD3, PPP2CA, NDUFAF7, FZD9, ULK4, TGOLN2, NIT1, PIH1D1, C14orf39, MFSD2A, OXSM, MED9, MRPS34, RAB29, NKAIN2, UNC5CL, NHS,
CDH26, ATG4B, CIAO2B, RPL21, OGN, ANKRD44, MZF1, ANKRD36, FCHSD2, PIP4P2, FOXL2NB, PRKCH, DDR2, UCHL5, NKIRAS1, TMEM177, HHIPL1, EPHA7, ASAH1, METTL16, ZNF385C, ITGB4, TBL1X
